Set: Genes Up-Regulated In NES144 Changed Genes In Cerebellum Of 10 Mon A39 HD Mice GSE3248
Species: Mus musculus
Database: Enrichr library HDSigDB Mouse 2021
Study: GSE3248
Set type: gene signatures collected for Huntington's disease research
Resource: https://www.hdinhd.org/

Genes (15):
Alcam Basp1 C1qa Casp3 Cbx4 Ccnd1 Cd200 Cdkn1c Ctss Eps8 Gfap Lgals3 Rpl24 Tyrobp Wtap
